# CPC005 HA1E 6H-ca-074-me-10.0

Organism: Homo sapiens
Source: Enrichr library LINCS L1000 Chem Pert
Set type: genes differentially expressed after treatment with a drug or compound
Resource: https://clue.io/

Up-regulated or higher (92):
POLR1HASP, TEX41, ALPG, LRP3, CEP135, ZRSR2, PPWD1, EP300, FH, WASHC3, POLD4, AASS, NR0B1, CAPRIN1, EPS8, CRY2, CACNB2, ADH5, WSB1, DKFZP434A062, MELK, AHCYL2, SMC1A, ZSCAN12, AMZ2,
HNRNPL, LPAR2, ANXA11, HESX1, C6orf47, DMAC2, TGM2, MNAT1, CCR1, NUDT21, PTK2B, PMAIP1, DICER1, DTNB, PHGDH, UGDH, AGL, ITGB4, ZNF84, CALY, GPD2, PTPN12, IGHM, MAGOHB, HSPH1,
SEC63, ZZZ3, ITPKA, FUBP1, NR0B2, ZNF839, ADCK2, ZNF586, DLEC1, AOX1, HSP90B1, SYNGR3, CBLB, BMAL1, CDC42EP1, TM4SF1, KIF22, ALDOB, DDX56, C6orf62, MAPKBP1, ZNRF4, ZNHIT1, TBC1D1, GAPDH,
AP3S2, CEP170, CDHR1, ZP2, C2orf68, LOXL1, ALDH3B1, NFIB, RASA1, ZZEF1, ZNF93, LOC100505650, PSMF1, BCKDHB, HLA-F-AS1, DRAM1, AKTIP

Down-regulated or lower (58):
ADA, AKR1C1, ALDH9A1, ALDOA, ANK2, APIP, ARID5B, ARSD, ASAP2, ASAP3, ATP2B2, ATP5F1D, ATXN2L, B4GALT7, BABAM2, BID, CCNC, CDC14B, CDC42BPA, CDK5RAP3, CEACAM5, CEP57, CGREF1, CHD7, CHD8,
CHML, CHRD, CLEC1B, CMA1, CMPK1, COPS8, CPNE3, CTSD, DDR2, DZIP1, ECEL1, ENPP1, EPCAM, GMDS, IKBKB, ITCH, KYAT3, LOC100508797, MAP2K2, MIIP, MTCL1, MTMR7, NABP1, NBR1, NCR3,
NMT1, NQO2, NRIP1, NXT1, OPLAH, OR7C1, ZNF287, ZNF821
